LJP009 A549 24H-PD-0325901-10
Homo sapiens, Enrichr library LINCS L1000 Chem Pert

Set type: genes differentially expressed after treatment with a drug or compound
Resource: https://clue.io/

Up-regulated or higher (65):
- TNS3 (tensin 3)
- LOX (lysyl oxidase)
- BCL6 (BCL6 transcription repressor)
- SLC44A4 (solute carrier family 44 member 4)
- FILIP1L (filamin A interacting protein 1 like)
- CLU (clusterin)
- GADD45B (growth arrest and DNA damage inducible beta)
- CCNG2 (cyclin G2)
- SYNGR3 (synaptogyrin 3)
- PSAP (prosaposin)
- COL4A1 (collagen type IV alpha 1 chain)
- PXDN (peroxidasin)
- COL1A1 (collagen type I alpha 1 chain)
- DSP (desmoplakin)
- HLA-B (major histocompatibility complex, class I, B)
- MFAP5 (microfibril associated protein 5)
- NREP (neuronal regeneration related protein)
- VAMP8 (vesicle associated membrane protein 8)
- AKR1C2 (aldo-keto reductase family 1 member C2)
- VWA5A (von Willebrand factor A domain containing 5A)
- WNT5A (Wnt family member 5A)
- DNAJB2 (DnaJ heat shock protein family (Hsp40) member B2)
- SCARB1 (scavenger receptor class B member 1)
- ARID5B (AT-rich interaction domain 5B)
- RETREG1 (reticulophagy regulator 1)
- AKR1C3 (aldo-keto reductase family 1 member C3)
- MTSS1 (MTSS I-BAR domain containing 1)
- LAMB3 (laminin subunit beta 3)
- CAT (catalase)
- HMOX1 (heme oxygenase 1)
- MVP (major vault protein)
- HMG20B (high mobility group 20B)
- TRIM29 (tripartite motif containing 29)
- IRF6 (interferon regulatory factor 6)
- MAF (MAF bZIP transcription factor)
- PDGFC (platelet derived growth factor C)
- NUPR1 (nuclear protein 1, transcriptional regulator)
- COL3A1 (collagen type III alpha 1 chain)
- GSDMB (gasdermin B)
- EPS8L2 (EPS8 signaling adaptor L2)
- SERPINE1 (serpin family E member 1)
- SPON2 (spondin 2)
- EFNA1 (ephrin A1)
- LAMA3 (laminin subunit alpha 3)
- CASP7 (caspase 7)
- DAB2 (DAB adaptor protein 2)
- RASSF2 (Ras association domain family member 2)
- ORAI3 (ORAI calcium release-activated calcium modulator 3)
- YPEL5 (yippee like 5)
- COLEC12 (collectin subfamily member 12)
- BTG1 (BTG anti-proliferation factor 1)
- FADS3 (fatty acid desaturase 3)
- PERP (p53 apoptosis effector related to PMP22)
- TRAM2 (translocation associated membrane protein 2)
- SULT1A2 (sulfotransferase family 1A member 2)
- SULT1A1 (sulfotransferase family 1A member 1)
- SOX4 (SRY-box transcription factor 4)
- SELENOP (selenoprotein P)
- ADGRG1 (adhesion G protein-coupled receptor G1)
- LBH (LBH regulator of Wnt signaling pathway)
- TSPAN1 (tetraspanin 1)
- ATF3 (activating transcription factor 3)
- SOCS2 (suppressor of cytokine signaling 2)
- AKR1C1 (aldo-keto reductase family 1 member C1)
- DUSP1 (dual specificity phosphatase 1)

Down-regulated or lower (49):
AMD1 AURKA BIRC5 CCL2 CCND1 CDC6 CDCA4 CENPA CEP15 CHI3L1 CXCL1 CXCL8 DBF4 DKK1 DLGAP5 DUSP4 ECT2 EIF2S1 EIF4EBP1 ETV1 EXOSC8 FOSL1 GNAI1 HMGA2 IER3
ITM2A KIF14 MCM3 MTHFD2 NPY ODC1 PDE4B PHGDH PHLDA1 PLK1 PNP PRIM1 PTPN12 RFC3 RGS2 RRM2 SLC35F2 SLC39A8 SRSF6 SRSF7 ST3GAL6 STX1A UBE2C UBE2S
